Organism: Homo sapiens
Source: Harmonizome dataset Tahoe Therapeutics Tahoe 100M Perturbation Atlas
Set type: drug perturbation
Association: gene-drug perturbation associations by differential expression of gene following drug perturbation
Measurement: gene expression by RNA-seq

Increased expression (100):
ROBO2, RPS4Y1, EEF2, DOCK4, CMIP, GBE1, HSPA8, SMOC1, ZFAND3, SAMD4A, RICTOR, PTK2, HNRNPC, MACF1, NFAT5, FTH1, MKLN1, TRIO, ANKRD11, MCL1, THSD4, TPM3, ERBIN, LPP, UBASH3B,
BNIP3L, RACK1, DOCK5, ARIH1, ERO1A, RPL3, FLNB, WIPF2, FMNL2, PLOD2, TPD52, BIRC6, FTL, VMP1, PPP6R3, CRIM1, RPS12, NUP58, WDR43, PPP3CA, HIVEP2, WAC, SFPQ, NCEH1, PUM1,
RASAL2, PFDN2, PABPC1, RERE, HSP90AB1, STAT3, COPA, HNRNPA2B1, RBM25, HERC4, TXNRD1, EXT1, KYNU, ITCH, INO80, RPL23, PITPNC1, CNOT1, ERRFI1, RHOA, SIK3, ITGB1, MARK3, ASH1L, SERF2,
DSCAM, XRCC5, GPRC5A, CCNL1, GOLGA4, MAP3K20, SPAG5, FAM107B, KTN1, FLNA, ABL2, RBPJ, CFLAR, CDKAL1, JMJD1C, KLC1, PSME4, CSNK1A1, BRD2, HYOU1, RAB10, KIF1B, SRGAP1, APLP2, TBL1XR1

Decreased expression (100):
- MT2A (metallothionein 2A)
- GAPDH (glyceraldehyde-3-phosphate dehydrogenase)
- PDE4D (phosphodiesterase 4D)
- BIRC3 (baculoviral IAP repeat containing 3)
- WWOX (WW domain containing oxidoreductase)
- NNMT (nicotinamide N-methyltransferase)
- NAMPT (nicotinamide phosphoribosyltransferase)
- TMSB10 (thymosin beta 10)
- VIM (vimentin)
- TM4SF1 (transmembrane 4 L six family member 1)
- ANXA2 (annexin A2)
- HSP90AA1 (heat shock protein 90 alpha family class A member 1)
- IGF2 (insulin like growth factor 2)
- TFPI2 (tissue factor pathway inhibitor 2)
- HSP90B1 (heat shock protein 90 beta family member 1)
- RPS24 (ribosomal protein S24)
- SRGN (serglycin)
- RPS21 (ribosomal protein S21)
- PTP4A1 (protein tyrosine phosphatase 4A1)
- ASPH (aspartate beta-hydroxylase)
- ADGRG6 (adhesion G protein-coupled receptor G6)
- PTMA (prothymosin alpha)
- HIF1A (hypoxia inducible factor 1 subunit alpha)
- YWHAZ (tyrosine 3-monooxygenase/tryptophan 5-monooxygenase activation protein zeta)
- SEMA3A (semaphorin 3A)
- NCOA7 (nuclear receptor coactivator 7)
- HMGB1 (high mobility group box 1)
- NUCKS1 (nuclear casein kinase and cyclin dependent kinase substrate 1)
- CYP1B1 (cytochrome P450 family 1 subfamily B member 1)
- YBX3 (Y-box binding protein 3)
- TUBA1B (tubulin alpha 1b)
- KNL1 (kinetochore scaffold 1)
- RPS5 (ribosomal protein S5)
- ACTR2 (actin related protein 2)
- PKM (pyruvate kinase M1/2)
- ZNF292 (zinc finger protein 292)
- NAP1L1 (nucleosome assembly protein 1 like 1)
- IER3 (immediate early response 3)
- GRAMD1B (GRAM domain containing 1B)
- PDIA3 (protein disulfide isomerase family A member 3)
- RPL9 (ribosomal protein L9)
- FGA (fibrinogen alpha chain)
- MYL12B (myosin light chain 12B)
- MYL12A (myosin light chain 12A)
- PRKN (parkin RBR E3 ubiquitin protein ligase)
- TFPI (tissue factor pathway inhibitor)
- RPS27A (ribosomal protein S27a)
- IMMP2L (inner mitochondrial membrane peptidase subunit 2)
- YWHAB (tyrosine 3-monooxygenase/tryptophan 5-monooxygenase activation protein beta)
- RSPO3 (R-spondin 3)
- ITFG1 (integrin alpha FG-GAP repeat containing 1)
- PARK7 (Parkinsonism associated deglycase)
- NFKBIA (NFKB inhibitor alpha)
- CCT4 (chaperonin containing TCP1 subunit 4)
- BIRC2 (baculoviral IAP repeat containing 2)
- HSPD1 (heat shock protein family D (Hsp60) member 1)
- NHSL1 (NHS like 1)
- TMEM123 (transmembrane protein 123)
- RPL28 (ribosomal protein L28)
- HINT1 (histidine triad nucleotide binding protein 1)
- SDC4 (syndecan 4)
- LMAN1 (lectin, mannose binding 1)
- TOP2A (DNA topoisomerase II alpha)
- FKBP10 (FKBP prolyl isomerase 10)
- CHMP1B (charged multivesicular body protein 1B)
- MT1X (metallothionein 1X)
- RPL23A (ribosomal protein L23a)
- SLC25A37 (solute carrier family 25 member 37)
- LMNA (lamin A/C)
- ZNF804A (zinc finger protein 804A)
- COXFA4L3 (cytochrome c oxidase associated subunit FA4L3)
- PFKP (phosphofructokinase, platelet)
- ETV1 (ETS variant transcription factor 1)
- ARCN1 (archain 1 coat protein complex I subunit delta)
- HNRNPK (heterogeneous nuclear ribonucleoprotein K)
- TDP2 (tyrosyl-DNA phosphodiesterase 2)
- CCT8 (chaperonin containing TCP1 subunit 8)
- LAMB1 (laminin subunit beta 1)
- EDIL3 (EGF like and discoidin domains 3)
- TPT1 (tumor protein, translationally-controlled 1)
- EIF5B (eukaryotic translation initiation factor 5B)
- HSPA5 (heat shock protein family A (Hsp70) member 5)
- ERC2 (ELKS/RAB6-interacting/CAST family member 2)
- IGF1R (insulin like growth factor 1 receptor)
- ATF5 (activating transcription factor 5)
- S100A11 (S100 calcium binding protein A11)
- ACSL3 (acyl-CoA synthetase long chain family member 3)
- CXCL1 (C-X-C motif chemokine ligand 1)
- SRSF10 (serine and arginine rich splicing factor 10)
- FHIT (fragile histidine triad diadenosine triphosphatase)
- CPNE3 (copine 3)
- ETS1 (ETS proto-oncogene 1, transcription factor)
- NFIA (nuclear factor I A)
- PSMC6 (proteasome 26S subunit, ATPase 6)
- EMP2 (epithelial membrane protein 2)
- ATP5F1E (ATP synthase F1 subunit epsilon)
- KLF6 (KLF transcription factor 6)
- IL6ST (interleukin 6 cytokine family signal transducer)
- HMGA1 (high mobility group AT-hook 1)
- IGFBP4 (insulin like growth factor binding protein 4)

Gene list: Citalopram (hydrobromide)_NCI-H2030
Citalopram (hydrobromide) perturbation in NCI-H2030 cell line (Tahoe Therapeutics)
